Organism: Homo sapiens
Source: Harmonizome dataset LINCS L1000 CMAP Chemical Perturbation Consensus Signatures
Set type: small molecule perturbation
Association: gene-small molecule associations by differential expression of gene following small molecule perturbation
Measurement: gene expression by L1000 assay

Increased expression (238):
HOXC5, CCN6, FASTK, ZNF467, MAP3K7, MPHOSPH8, PEX14, CERK, FNTA, IL1B, SHANK1, NKX3-2, NDN, ANGPTL2, PDIA2, ROGDI, CEP63, FABP6, DUSP22, IFT74, MXD4, IGF2BP3, PITX2, HFE, SREK1IP1,
CNOT2, FBXL15, DLK1, C10orf95, RAB29, SPSB3, PRR5, CHKB, CBX7, MEIS2, TLR6, NFE2, HCK, ADGRE2, PPP1R11, BMERB1, TLE5, VPS50, ERGIC2, RYBP, RAB21, SDF4, DENND5B, PCGF3, BIN1,
ABHD17A, ADD3, CHN2, MAN1A2, JUND, SPOCK3, PPIA, ZNF804A, ZNF770, MAN1B1, AKR7A2, MMP12, YJU2B, CERT1, LHPP, CCDC134, HEXA, ST18, PTP4A3, TAPBPL, CLPX, WNT5A, FKBP14, MIIP, NACAD,
LILRB2, CCHCR1, TREH, CENPBD2P, KDM6B, NALF1, TREML2, PER2, RPS23, CTSF, CLDN15, PSME3IP1, MSRB1, PFDN5, TUBA1A, ZNF767P, RHOB, ZNF785, ODAD2, PTGDR2, CTDSP2, ATF1, ADM2, CRTC1, GPR88,
EHBP1L1, CA4, IREB2, SVIL, ATPAF2, NAB2, SLC2A6, EGFL7, LYPLA2, COQ4, MEP1A, TRNAU1AP, ALDH4A1, ITFG1, XPNPEP2, RING1, KIF26B, SPAG7, SLC10A3, ZKSCAN1, LY6H, ELAC2, LILRB5, HEPH, MCRS1,
MOG, SPCS3, DHDDS, GYG1, AQP9, RHO, MYG1, PCDHA3, ZNF444, PRUNE2, SNX7, NMUR1, LYRM9, DNAJC22, RPL23A, CDKN1C, EIF2D, TRIOBP, H1-10, CYTH4, PENK, SLC26A1, KAT6B, FEZ2, PODXL2,
SNAP29, GNS, AGPAT4, CELP, RIMS1, RPS18, VIL1, ENPP2, GALNT1, RAB36, TARBP2, RXRG, FFAR3, KIAA0319L, MYL6B, ASIP, KRT36, TFDP2, CHPF, TRMT2B, PHF1, ZNF423, RHOT2, LSM7, CYP4F2,
LYRM1, RBMX2, IER2, ZGPAT, DPM3, RNF170, SCAND1, KIAA1614, ATXN7L3B, CBARP, YWHAH-AS1, OPHN1, STX2, TOR3A, THPO, RNF13, MYH13, MAN2A2, SECTM1, IL18BP, SLC30A10, RAB31, NDUFB8, BCL2L10, PID1,
METTL22, ROM1, CDADC1, UQCR11, TRHDE, CEBPE, ABHD10, THAP7, SCGN, STX18, IFT38, SLC26A2, NUP42, CBFA2T3, PLBD1, PIAS4, SRPK3, SOBP, PLTP, CFAP46, LMX1B, SLC3A1, DEFA5, MINK1, ZSWIM1,
TRAPPC3, GALNT12, B9D1, TTC17, FPR2, ISLR, ADAMTS13, PIGL, PAFAH1B1, ADAMTS12, INTS11, MRPS18B, LDB3

Decreased expression (253):
EXT1, NME1, APLP2, TARS1, MTHFD1, CCT3, CSNK2A1, TRAK2, PARD3, HLA-F-AS1, SMARCA4, PRKDC, COL4A3, SUPT16H, HNRNPC, SAV1, SLC7A1, ZNF208, GSPT1, DNMT3B, ATP6V0A4, EPOR, VDAC2, OGG1, RPL23AP32,
UBA6, SMS, ANOS1, MUC1, GLOD4, SEPTIN11, PPP1R13L, ARFIP2, MTARC2, EBNA1BP2, TRAK1, GRAMD2B, AGMAT, DCTN4, PIEZO2, ZNF337, PRMT5, OXTR, PODXL, BTBD18, TCP1, COX8A, ATP6V1C1, HNRNPA2B1, OXCT1,
TYK2, RSAD1, PDCD6IP, BZW1, COPS8, COL4A4, STT3A, PTP4A1, ESRP2, CCNA2, AZGP1, RPS2, CNGB3, ATP1A1, LRRC59, ADGRF5, ADARB1, ACADL, ACAT1, NUTF2, ACAD8, STEAP4, BRPF1, SLIRP, OAS3,
SHANK2, HACD2, PSMB1, MTDH, IPO7, EP400, PSME3, CLCNKB, LINC01963, PSMG1, MOXD1, MYH10, HDAC6, PRPF3, TAF1D, CA2, ZPR1, CCDC7, MAP2K1, DDX60, SLAMF1, MYO1B, SDHB, PFDN2, MKRN2,
EXD2, POLR2K, CCT8, RPN2, RHOA, RPL12, SIM1, MUC5B, RPS6KB1, USP18, ATP6V1H, SLC7A5, HBS1L, CPT1A, NR4A2, MAP3K9, IPO5, AZIN1, PRDX1, SSRP1, DIAPH1, ADH1B, LINC03124, FOXI1, GOLGA2P5,
ZNF318, SAE1, PASK, DOCK9, ENO1, ITGB5, STK3, EI24, RIDA, PAICS, ITPR2, HNRNPU, RNF10, ACBD3, SNX19, SLC25A15, GPR143, UBR5, NDUFS8, MEN1, HEATR6, RAB2A, HSPA9, ZNF334, CCNB1IP1,
IL3, CCT5, ZXDB, FMO2, KAT7, BICDL1, LAMP3, MCM4, UXT, RPL18, NKTR, IGFBP7, RNPEP, WRN, HNRNPL, S100A14, TUBG1, MED4, ARL8B, STARD7, FOXN3, SEC23B, SPCS1, PARVA, CREBZF,
PPP6C, TNIK, SPAG1, G3BP1, RALBP1, MET, PPP2CA, COPG1, MDN1, BIRC3, YWHAZ, EPB41L2, SF3B1, ELOVL2, MAPK1IP1L, NIPSNAP1, ENTREP1, BRINP2, IRGQ, DZANK1, PATJ, XPO1, FEZ1, USP7, SMG5,
HNRNPF, DHX9, NUP210, KIDINS220, CFAP44, RBCK1, CALCOCO2, NDC1, ZNF443, AREL1, PRDX4, MPZL1, SLC30A9, PRUNE1, HLCS, SLC1A1, NDUFV2, SERPINA3, CPD, PRSS53, HTATIP2, ALDH3B2, GCDH, GLRB, PLA2G15,
TOP2B, PPP1R14B, ARHGEF12, NPC1, IRX5, LINC01278, COX6C, HHAT, PMP2, ZNF23, MAP3K5, RAB17, GABRG3, PTDSS1, ZFP2, CTNNAL1, CD70, ENPP1, PARP1, FAT1, SCCPDH, PDHA1, FABP4, FYN, MYO6,
ACTR2, TUBB2A, PIAS3

Set: BRD-K50287215
